# SIK3 knockdown 96h HCC515

Organism: Homo sapiens
Source: Enrichr library L1000 Kinase and GPCR Perturbations
Set type: genes differentially expressed after knockdown, knockout, mutation or overexpression of the named gene
Resource: https://clue.io/

Up-regulated or higher (300):
TNFSF15 RAB35 OR7E24 RBM10 AMHR2 ZNF613 CMKLR2 PARP3 DNAI7 THPO PNLIPRP1 TEAD3 RESF1 GJD2 NOX3 RBPMS KSR1 AKAP17A LUZP2 CDK13 VPS50 ATF7IP HNRNPA3P1 NDUFA8 UPF3A
OR52A1 LOC100131298 CMA1 MAP2K5 WHR1 URB1 OR7E156P TH TMCO6 UBFD1 PHLDB1 SLC25A30 LOC100130331 MALT1 PUS3 MECOM USP33 NBEAL2 PASK TUBGCP2 TRIM13 STATH KCNE2 DIDO1 ZNF79
SLC1A5 TSPAN12 ZIC4 SENP2 ENTR1 LINC00474 SRSF10 RAB27A PLAUR CEP85 IL17RA PCDHA2 ELF4 MMP3 CEP41 HOXD13 CALM2 THSD7A DAB1 OVOL2 HECTD4 HS2ST1 TULP2 SLCO1A2 MRGBP
ADARB2 NECTIN3 SUGP1 RIOK2 ACTR8 ILF2 UST ASCL3 SHCBP1L INPP4B LOC100506571 NEK11 KIR2DL2 DKFZP434C153 CTAGE1 ZNF609 PRDM13 PHF20 CAMKK2 SPTBN5 ITSN1 EIF5B LOC729164 SLC8A1 F2RL3
GGA3 TRPC4AP CHST5 PCSK2 PON1 GDF9 ULBP1 NGFR RPS3A CCNF NFKB2 CBL RALGAPB S100G SLC25A17 PAK6 KCND2 YWHAB MTMR9 ZNF335 MYH6 CHRNA2 TNRC6B ZKSCAN5 TOPORS
CASP2 PTK6 MAPKAPK5 STMN3 LSG1 C3orf18 CCDC9 FBXO38 ATXN8OS OTOF E2F2 GP6 ZSCAN9 REG1CP KLHL23 NAT1 FKBP9 IFNA21 STAM2 LRPPRC PTDSS2 HYAL2 MYCNOS ZNF778 FAM114A2
ZNF507 HIP1R DPY19L4 UNC119 ARHGEF17 KLHL35 POLR1B ZNF343 MCPH1 TBL1Y TRAF2 BAX KDM3B RC3H2 METTL8 ACIN1 PCNX4 AP2B1 PLSCR3 CRHR1 RGS14 CEP72 SLIT3 RHOQ MICB
KIFAP3 C14ORF56 BIRC3 CYP2C8 MTREX BCAT2 FKSG49 GML TOR1B ALDH5A1 ANKLE2 PARVA FAM182B P3H2 PAIP1 ENTPD3 DLEU2 TERF2 PRF1 FBXO42 UNC5C NSUN3 TAF9B PSKH1 IGHMBP2
CEMIP LAMB4 HUS1 KIF21B RIMS1 PCDH1 SLC5A7 COPS7A ASIP PNOC TAS2R7 TMEM267 ANGPTL8 TACC2 ELK4 ST3GAL5 LOC79015 RAB11FIP1 KIAA0408 BMP10 POLG AFF3 NOD1 CLASP2 TAT
TUBA8 GPR88 ARCN1 IGHG1 CABP5 SGCB CCDC93 SAT1 CXCR1 RBFA NARF SCYL3 RELA TAF6 VGLL3 BAIAP2L2 RRP12 LOC339290 OTUD7B RWDD2A QRICH1 YWHAH-AS1 FABP4 ATP6V0A2 FOXN1
LAIR1 ANO3 DDX60 REST CCDC82 MED16 MIR600HG HUWE1 SEL1L LRRC42 PODNL1 LOC155060 POLR2A CCR7 CNGB3 NEUROG1 DNAH2 ENDOU WDR5B KRT38 FBXW10B DSCR4 GAL3ST4 QSER1 AZGP1P1
H3C6 RBM22 NXPH4 PDE8A GEMIN4 ERCC4 BDKRB2 ULK2 DOCK5 KIF4A G6PC2 COX7C GPR21 CASC3 HS3ST3B1 GNG13 NOP2 ACRV1 MEST NCAPG RIC8B LARP7 STX6 NPY6RP SH2D3C

Down-regulated or lower (300):
HNRNPA2B1, MT4, RNF186, HAO2, KRT33A, KCNQ1DN, ALPI, HEATR6, ACE2, ZBTB7C, ZNF221, ADRA1B, LAIR2, POU2F2, RBMS1, SLC16A1, ST14, PON3, EEF1A2, MAU2, LOC100507284, NRTN, GJA5, MEF2D, TUSC2,
GMPPA, CD63, ARFIP1, CHRNA10, PDLIM4, CCKAR, NT5E, KRT23, TBCB, PPP1R37, PDX1, MYL10, LOC399904, INE1, SLC38A1, SKP2, GSG1, ADAMTSL2, EXTL1, PHKG1, KPLCE, RFC1, RPS13, KIF17, RBM34,
TEX13A, SEC14L2, PCDHA5, FMO5, LMBR1L, KLRD1, MLX, SCAND2P, PPY2P, CALML3, POU6F1, SLC12A3, SNAI2, GIP, PRM1, SPMAP2, FUT5, PIGG, VPS45, BTN3A1, AKR7A3, HIC1, LILRP2, MICAL2, SCARB2,
DHX34, TMEM151B, ATP6V1H, EMC3, STN1, NDNF, SNRNP200, CYLC1, RAPGEF2, TSSK2, OXT, CXCR6, RNASEH2A, LOC145678, C13ORF41, PPP2R5A, PODXL2, PITX3, CRYBA4, MMP25, INSM1, SLC26A1, CLCN1, KIAA1661, TBC1D22B,
H2AC18, FUT3, ADCY8, ATP2B3, PDE3A, KRT85, MVD, ZNF516, NPL, NR1H3, DCAF11, IL7R, RAP1GAP2, MSL3, IGHA1, RRAS2, RIN1, GZMH, DENND2A, KCNN3, LMX1B, OPRL1, CDHR5, DLGAP2, KRT8,
TADA3, DYRK1B, SEPTIN4, UCP3, PTPRE, MAP3K5, ACR, EIF2D, TPR, BFSP1, CHRNA1, CD8B, PCDHB11, COL13A1, TRMT61B, OLFML2B, PTPN12, SWAP70, ITGB4, ZNF771, HOXA6, ARID4B, FOXL1, MTMR8, LCN1,
IL37, GUCY2D, GBP2, SLC5A3, KLRK1, CACNA1B, LBX1, IGSF9B, NEK3, RASGRF1, CTNS, BMP3, TTC38, AAMP, MAP3K13, SNX5, SLC67A1-AS, WNT8B, CAPN1, CCT5, PURA, SLC16A7, NKG7, FAM120C, SOAT2,
GDF15, MTUS2, PRKCG, ADAM20, CDX2, POLR2I, KCNJ9, CAST, URGCP, DUX4L8, ABCB11, KCNA6, PACRG, HIF1AN, RIT1, SHANK1, LOC441601, TBC1D29P, SCG2, NEU2, FDPS, SMARCAL1, GNAI3, NAA10, EEF1AKMT2,
STUB1, SFXN3, CHRNA9, KCNQ4, AOAH, OR2B6, CLIC1, OXCT2, MTRF1L, OGDHL, CYP2A7P1, PRO2964, LHX2, HTR5A, NDUFS6, PGK2, CABP1, KLK15, FN3KRP, IRGC, NET1, GOLT1B, RPL37, LINC01565, PDZD7,
CD58, FOXD3, DLG3, MTNR1B, RSBN1, ZBTB7B, RBP3, LINC01711, TRAPPC13, CCDC15, MPL, NDUFA9, SLC17A5, PAK4, CWH43, CHN2, ZPR1P1, SNAPC2, SEMA7A, CIITA, NME8, KRT81, NUBPL, SLC28A2, HDAC11,
VRTN, LFNG, ANKS1B, ZNF248, SLC25A42, SNRPA, SLC35F6, PPP4R2, AURKC, GOLGA8G, DNASE1, RECQL5, LOC646934, ITSN2, TENT4A, TRIM10, KCNIP2, COX6C, PHACTR2, ZC3H11A, ZNF440, TEP1, FGF8, HLF, ATPAF2,
TMX4, NEUROD4, SALL2, OR10C1, RPS27, LTC4S, PRRG2, ERO1B, BLCAP, MTMR4, HOXD12, SHH, NPAS1, RAX, TFCP2L1, VGLL4, DKKL1, ZMYM6, LDAF1, ASCL2, ACAT2, PSMD6, GFRA2, PSMC5, PHF3
